Organism: Homo sapiens
Source: Harmonizome dataset NIBR DRUG-seq U2OS MoA Box Gene Expression Profiles
Set type: drug perturbation
Association: gene-drug perturbation associations by differential expression of gene following drug perturbation
Measurement: gene expression by RNA-seq

Increased expression (418):
CDPF1, KRTAP2-3, FDXR, LCE1C, NDUFAF8, KRT34, BUD31, PHLDA2, GDF15, PHLDA3, SPNS1, BAX, HMOX2, MT2A, PHPT1, PLK3, NECTIN4, S100A6, HRNR, TP53I3, SMAGP, KRT15, SUGCT, SPHK1, ETV4,
ZNF593, KRT18, MIMS2, CST3, UPP1, MYEOV, SYTL1, C1orf122, FBXW5, TIMP1, TGM2, LGALS7B, NINJ1, SACK1H, IL1A, CIB1, SYTL3, C11orf24, RPS19, FAAP20, GPNMB, NME1, KRT17, SLC48A1, MT1E,
RPS27L, MFGE8, RPS5, KISS1, POP7, TUBG1, LAMA1, KIFC3, BCL2L1, S100A2, NUDT8, SDC1, SHC1, PADI4, NPM3, MPG, CSRP1, LINC02762, FLYWCH1, RHOF, MAPKAPK3, STARD10, EXOSC4, CENPX, SDC4,
CLTB, CYFIP2, MEA1, REXO2, TPST1, SRMS, TRAF4, DGCR6L, PGF, IDH2, PSMD2, LAGE3, HMGA1, CMBL, LAPTM5, CLMB, ATP6V0B, ISG15, EI24, APOBEC3C, BOP1, TRPV2, CAMK1, DNLZ, GPX1,
SLC25A19, INSL4, SSR3, COPRS, ADRM1, RBM38, BAK1, GLRX, VAMP5, GRHL3, SLC52A1, TMEM147, ESM1, SEC14L2, LCE1E, SNU13, MYL2, MRPL41, NOP16, PROCR, CCNO, SERTAD1, IL11, SEC61A1, S100A11,
CCN2, MUC12, SAC3D1, DDB2, NTPCR, YBX3, PCBD1, FXYD2, BCL7C, GALE, NDUFV1, TENM4, CD82, MTLN, CCL3L1, FOSL1, F12, PAXX, GSDMD, ATOX1, PPY, BLCAP, EMILIN2, TSTD1, CAMK2N1,
MRPS25, RELT, RPL18A, IER3, INKA2, IFITM3, SPATA20, BBC3, RPS15, SCAF1, TRIP6, NDUFV3, EGFL7, PLEK2, KIF17, PDLIM4, RNF114, SLC9A1, LY6E, NADSYN1, BEX2, DCXR, ATP13A5, PHC2, CIAO1,
SYNGR1, AK1, MFSD2B, RPL28, LRRC8A, KLC3, PPP1R15A, MRPL13, AGTRAP, EIF6, FARSA, FGF1, IFI27L2, CDIP1, MAFF, TRMT112, MYH15, GAMT, IL32, FAU, PRDX5, DNPEP, DGKA, HRAS, CLPP,
UQCRC1, DCLK1, SDHAF1, APLP1, AREG, SLC52A2, ASL, CTPS1, AEN, MGST2, EPS8L2, MRPL36, GSTP1, TMEM134, ROMO1, DUSP14, SMTN, PARD6G, DUS1L, POU2F2, QTGAL, TRIM63, ATF3, POLR2F, MARVELD1,
PSME2, FUCA1, IRAK1, TSKU, RELB, LTBR, DNMBP, SNX8, MDH2, CCDC63, TMEM171, AKAP8L, CCND3, MATN1, MGRN1, FAM50A, ABHD14A-ACY1, ATP13A2, RNASEK, YDJC, COQ8A, TRAF1, TMEM258, PMM1, LPXN,
NNMT, EIF3G, MRPL40, COLEC12, SCAND1, TNFAIP1, SDSL, ZNF296, AVPI1, FASTKD4, RPS6KA1, RPUSD1, VPS25, MZT2A, DMKN, ATG101, PRCD, TP53I13, DUSP3, DYNLL2, TRIM47, CYP11A1, FRMD6, TNIP2, NEDD4L,
RABGGTA, NOP53, BDH1, TUFM, AGPAT2, EHD1, CIAO2B, TUSC2, AURKAIP1, NTMT1, EBI3, ATAD3A, OCIAD2, RRP7A, SELENOO, MED29, IL18, PHACTR3, EHBP1L1, EDF1, HGS, ENKD1, ARHGAP22, RPL35, C20orf144,
DDX56, BID, TEX264, GADD45GIP1, MEAK7, RFTN1, B3GAT3, NENF, DYRK3, TRIAP1, CYTH4, RAD51C, ITPA, DRAXIN, FAM120C, AP2S1, UTS2B, CTU2, TIMM13, CCDC85B, PLPP2, NUBP2, ELOA, CASP4, COMMD4,
FXYD5, RPS19BP1, GSTO1, TM4SF1, NDUFS7, SLC25A4, PTRH1, NAA10, NT5C3B, TACR1, HAGH, ARC, PROSER2, TXNRD3, MZT2B, IMP4, SLC67A1, LDLRAP1, NDUFA6, MSX2, EEF1D, PACSIN3, CHCHD7, COMMD5, SCG5,
ZMAT3, CD44, NIPAL4, PPM1F, EMP3, TTC9B, LRP10, VARS2, TIMCC, TMEM40, APEH, ATG16L2, RPS2, NDUFA13, DUSP2, PLXNB2, LAMTOR1, CKB, BOLA2B, FHL2, LRATD1, CES2, ARAP1, TRIB1, MICOS13,
ORAI1, MRPL23, LY6K, TSEN54, ITPKA, PDE6G, LSM2, MRPL49, BCS1L, GRINA, REEP2, PITPNM1, HAP1, PPIF, RAPGEF3, MSX1, GALK1, MAP2K3, NDUFB9, AURKC, RBFA, SESN2, CLEC11A, AUP1, FNDC4,
TXNRD2, BCL2A1, DNPH1, DHRS3, REEP6, CD40, HSPB8, BLVRB, TNFRSF10B, FHOD1, CCND1, ARHGEF19, MECR, HBEGF, SCO2, NOP10, GREB1, VSTM1

Decreased expression (602):
TPM1, ID1, TMSB4X, PIF1, CXCL14, DHRS2, SLC12A7, CLPTM1L, EDN2, PSRC1, NFIB, HAPLN1, TRIM16, BMP4, AKIP1, SERPINH1, WNT11, CENPF, MCM6, BIRC5, FLOT1, MCM3, FSTL1, LOXL4, HDGF,
PCBP2, IMPA2, RBM3, LMCD1, PMEPA1, TEF, PGK1, BABAM2, HSD17B4, PLCXD1, MAB21L4, ANXA2, RHOA, GINS2, CCDC167, STMN1, TRIO, CDKN2C, KNSTRN, DCBLD2, GADD45B, CDCA8, PLK1, CDK6, PFDN1,
SMC4, BMPR2, ZXDB, SPARC, CARHSP1, MAGED1, HNRNPA2B1, NDRG3, C1orf198, HSPA1A, KRT75, NAP1L1, WWC2, DUT, ANXA10, CHD4, HSP90AB1, RARRES2, PRC1, CCBE1, SCD, TMEM37, STT3B, DAG1, EXOC5,
TIAM2, TPX2, CDK14, SDK1, SSBP2, CNPY4, HNRNPD, KIF20A, KTN1, SACK1D, SUN2, HNRNPDL, XRCC6, PTMA, GNB1, TUBB, GPC6, SREBF1, RAP1GDS1, ACKR3, PRKDC, SLC9D1, RHOBTB3, SF1, MCM5,
OSBPL10, CKAP4, SOX4, CNN3, TAFA5, MAP4, ASS1, HNRNPUL1, CDKN1B, MXD3, XPO1, ANP32A, PDIA6, ATG5, COMMD9, USP22, CDC20, ILF3, SIN3A, GSTM4, IGFBP5, APEX1, DDIT4, FOXN3, CKAP5,
PEF1, HSP90B1, SMAD6, AHNAK, MCM7, HUWE1, PALLD, SRSF3, ACTG1, EDIL3, EPHB2, UCP2, CTNNA1, HBP1, CAMSAP2, CMSS1, SKA2, LONP1, IQCE, ID3, TK1, HSPB1, MORF4L1, PRAME, SRSF2,
DYSF, CANX, ELAVL1, ALDH3B1, YWHAQ, HIF1A, ERBIN, TGOLN2, GLYAT, LAMA5, EML4, GXYLT2, RHOBTB1, DBN1, EDARADD, POTEF, PGRMC1, ZNF467, TOP2B, BUB1B, SPECC1, SALL2, CMTM8, KRT10, PKM,
UGP2, CPA4, PCBP1, CDKN3, KPNB1, CDC42BPA, NSD2, FXYD6-FXYD2, ARHGEF40, CYB5A, ADGRG1, JAZF1, USP39, TLK2, ERG28, CDC25B, KHDRBS1, CDCA3, SCX, APBB2, WDR76, CSDE1, GLIS2, HJURP, GALNT2,
STIL, ARHGEF39, PPP3CB, AKT3, NREP, OGA, TBC1D5, CCNB2, ACSL3, WNT6, SEC22C, ANAPC7, UBE2D2, FZD2, NONO, FNIP1, ZSCAN9, RPL32, GPR162, LMBR1, ENO1, PHLPP1, MID1IP1, LDHA, VTI1A,
EXOC4, EIF4G2, KCNH2, KIF11, PCLO, EXT1, ARL6IP1, FERMT2, DNAJC1, QSER1, PRSS16, HMGB2, CFDP1, PAQR4, ZMIZ1, PDIA4, GLS2, PER3, TSEN15, LFNG, MN1, FANCC, GAS6, MSH6, HNRNPU,
TMED9, CENPA, CASP6, NCOR1, YWHAZ, CCNY, NIPSNAP1, ITSN1, NRDC, MIER1, MCM8, RAB11FIP4, CDC25C, CLSTN1, COL16A1, PIGBOS1, TARDBP, LOXL1, SPG21, AGTPBP1, FTO, TCF25, REPIN1, WNT5B, TSPAN31,
ALCAM, SSRP1, FRMD5, ASIC1, ATF6, ATP11B, CAP1, SPTBN1, CALM2, CALR, LRRN1, CAPZB, XRN2, LPIN1, ZFAND3, PSD3, PIMREG, ATP6AP1, PTPRG, METAP1, CNOT1, FAF1, PINK1, KIFC1, SERTAD4,
KIF4A, DAND5, PPP4R1, NR3C1, BORA, ST3GAL2, USP5, MAP1B, HNRNPC, CGRRF1, GALNT17, CLTC, PARVA, PDK2, PARD3, MRFAP1, GPT2, FUCA2, TMEM200C, LSM5, HSPA5, TP53BP2, LRBA, GLI2, ARLN,
SLC39A11, HDLBP, RNF187, TRIM69, MELK, LMNB1, SND1, TPST2, HR, DTYMK, FBXW8, SNX17, COL1A1, DCTN3, RBMS3, UHRF1, SHOC1, SLC35B2, UPF2, FANCF, ZKSCAN2, DLGAP5, OLA1, KREMEN2, PGM1,
CACUL1, RAD21, OARD1, SIX5, MAGT1, HNRNPH3, ACIN1, RTF2, NCAPD2, RBL2, IFT52, MMP2, TTC23, LOXL2, MKI67, OIP5, WASHC5, MTHFD1L, AURKA, TACC3, RNF144A, MRTFB, CTSL, SUPT20H, ARL3,
PTPN14, RNMT, DUSP16, MFAP1, RBP1, RAN, PTP4A3, HMGCR, LOX, ANP32E, QRICH1, WDR19, C1orf52, TPGS2, CCNA2, SCMH1, CDCA2, GABARAP, PRKD1, TUBGCP3, MICAL2, BMP5, ANAPC11, MYCBP2, SCFD2,
FAF2, TXNDC5, ALG14, MOGAT2, NUCKS1, DEK, ELP4, GMDS, HDAC2, BEST1, HDGFL3, L1CAM, ATRX, VMP1, SRSF9, SOCS1, ASXL1, CTNND1, TMEM237, RBM14-RBM4, TMEM79, ANKRD27, USP25, NANOS1, NUDT9,
IDH1, ADNP, TIPE1, CBX3, CDC27, ABLIM1, CCNL2, LDLRAD4, IGF2R, CFH, SGCB, MPP7, NHSL2, IGBP1, TCF12, NAA30, DCBLD1, ZNF608, RPL5, MATR3, SYNGR3, REST, RNF20, HNRNPH1, HSD17B11,
C2orf42, VPS8, DIPK1A, COL8A1, ZC3H8, SREBF2, STRADB, SLC30A9, SPTAN1, MSMO1, HDAC6, BCOR, RING1, MUSK, YBX2, YBX1, CITED2, ARL6IP5, CALM3, LIMS1, PHLDB2, PRDX1, APPL1, GPC1, B4GALT5,
SRSF4, COMMD3-BMI1, NPM1, SFTPA2, BPTF, NEK2, PHLDA1, PREPL, ANP32B, PTCD3, SDC2, PDIA3, LIF, NTM, SPAG5, TCF7L2, PPP2R5C, TENM3, TMED10, SNIP1, RNASE7, TYMS, MSN, ERI3, CD99L2,
PEPD, FBN2, HERC2, MXRA8, HNRNPM, DDX17, ROGDI, SERBP1, PAFAH1B2, ARMC8, LIMCH1, SLC9A7, CHRAC1, SRPK2, PRIM2, ARID1A, CDC42, NFKBIA, CPPED1, ARL4C, ANXA5, PRKD3, KIAA0319L, BOD1, LSM14B,
ADD1, PPIL1, VCL, UQCRC2, LRMDA, TPM4, DEDD, DCAF1, LMAN2L, FAR1, C20orf96, MAN1A2, FBXO11, BNIP3L, MYH9, SAFB, GSN, HEG1, CDK4, CNKSR3, PRKCA, PXMP2, CEP70, NR2C2, COA1,
MBOAT2, MESD, GTF2IRD1, AAGAB, HMGB3, AMPH, CLCN6, ZFHX4, USP24, CNKSR2, ZFR, HNRNPK, YJU2, RBM39, FBXL2, RNASE3, NOTCH2NLC, VPS72, RPRD2, RBPJ, KIF23, LNP1, SLC25A12, MAGED2, DNAJC5,
NUF2, MFAP2, NNT, YWHAE, SMARCB1, CD151, KHK, INVS, SLAIN2, ZNF227, FUBP1, SAMD11, EEF1A1, PGAM4, RAP1A, CPNE1, AXL, EPB41L3, IST1, PAPOLA, TPT1, HNRNPA3, MATN2, VKORC1, RBFOX2,
MAP2K5, DYRK4

Set: BE-31-XV38_0.1uM
Dose=0.1uM, Camptothecin, topoisomerase I targeting TOP1 (Novartis, 24360)
Link: https://pubchem.ncbi.nlm.nih.gov/compound/24360
